# LJP009 HT29 24H-vorinostat-10

Organism: Homo sapiens
Source: Enrichr library LINCS L1000 Chem Pert
Set type: genes differentially expressed after treatment with a drug or compound
Resource: https://clue.io/

Up-regulated or higher (179):
ALDOC, BAMBI, MT1H, SOX4, SERPINI1, TSPAN7, TPP1, MCOLN1, NOSIP, OAZ2, ATP6V1C1, H4C8, PCMT1, SERPINE2, NPIPB3, TCF7, GULP1, FUCA1, IDH1, CACNA2D2, SMARCD3, PRAF2, GRN, JARID2, OAT,
EPHX1, SF1, NHERF1, C14orf132, GADD45B, PCSK1N, MAGEB2, ASS1, VCAM1, MAFB, POR, TUBA1A, JUND, CTSL, SNX2, INSR, ACKR3, H2BC5, CHST15, TMSB15A, MEF2C, H2AC6, LGMN, SLC46A3, WDTC1,
GNS, SCPEP1, FBXO2, RRAGD, PBXIP1, PIK3CD, MMP9, LRCH4, SQSTM1, VAT1, CALD1, TMEM135, KLHL24, CREM, RAB29, FAM117A, TSPAN4, CYFIP2, STXBP1, SAT1, GSTA4, ETV5, CTSA, MSX1, GLRX,
AKAP12, FDXR, MAN2B1, RIMS3, ADARB1, GABBR1, IKZF1, ABCB6, ASMTL, H3C10, PDP1, TM7SF2, NPC2, NEU1, MICB, PNMA2, SNN, PCDH9, PLA2G15, MT1G, NAP1L3, SEPHS2, IFI6, FOXO4, GNAI2,
FOS, CCN1, RRAGC, TIMP1, CPS1, PLA2G7, H2BC12L, RAB26, CIRBP, OSTM1, NUPR1, LIPA, MXI1, ANXA6, TNNT1, HLTF, NQO2, ADGRL1, CTSV, MT1E, ADCY9, AOX1, GOLGA8A, METRN, VIM,
RNF130, H1-2, AMDHD2, YPEL5, LTA4H, ARHGAP29, MID1, COL1A1, PSAP, FADS3, GM2A, SPEN, ENPP1, CDKN1A, FN1, SNHG32, CDKN1C, NPC1, MT1X, HEBP1, PAPSS2, SLC2A3, PALLD, SPTSSA, MT2A,
HECA, LGALS1, BLVRA, MXRA7, EZR, MAGEA6, CCNG2, FADS1, NUCB2, CTSB, NEAT1, GPR137B, SERPINA5, PRKAR2B, CITED2, VWA5A, DMXL2, PEG3, INSIG1, LMO3, TSPYL5, DNAJB1, OLFM1, FKBP1B, STX1A,
MAGEA3, MAPT, NCAM1, PHYH

Down-regulated or lower (144):
- ABCE1 (ATP binding cassette subfamily E member 1)
- ACSL5 (acyl-CoA synthetase long chain family member 5)
- ADGRE5 (adhesion G protein-coupled receptor E5)
- ADGRG1 (adhesion G protein-coupled receptor G1)
- AKR1B10 (aldo-keto reductase family 1 member B10)
- AKR1C1 (aldo-keto reductase family 1 member C1)
- AKR1C2 (aldo-keto reductase family 1 member C2)
- AKR1C3 (aldo-keto reductase family 1 member C3)
- ALDH3A1 (aldehyde dehydrogenase 3 family member A1)
- ANGPT1 (angiopoietin 1)
- ANK3 (ankyrin 3)
- ANXA1 (annexin A1)
- ANXA10 (annexin A10)
- ANXA11 (annexin A11)
- ARHGEF2 (Rho/Rac guanine nucleotide exchange factor 2)
- AUTS2 (activator of transcription and developmental regulator AUTS2)
- BCAT1 (branched chain amino acid transaminase 1)
- BDH1 (3-hydroxybutyrate dehydrogenase 1)
- BHLHE41 (basic helix-loop-helix family member e41)
- C1QBP (complement C1q binding protein)
- CA12 (carbonic anhydrase 12)
- CCDC86 (coiled-coil domain containing 86)
- CCNA2 (cyclin A2)
- CD58 (CD58 molecule)
- CDK2AP1 (cyclin dependent kinase 2 associated protein 1)
- CFH (complement factor H)
- CHEK1 (checkpoint kinase 1)
- CKAP4 (cytoskeleton associated protein 4)
- COMT (catechol-O-methyltransferase)
- CTPS1 (CTP synthase 1)
- CTSE (cathepsin E)
- CX3CR1 (C-X3-C motif chemokine receptor 1)
- CYTIP (cytohesin 1 interacting protein)
- DCTD (dCMP deaminase)
- DDX21 (DExD-box helicase 21)
- DENND2D (DENN domain containing 2D)
- DKC1 (dyskerin pseudouridine synthase 1)
- DKK1 (dickkopf Wnt signaling pathway inhibitor 1)
- DPH2 (diphthamide biosynthesis 2)
- ECPAS (Ecm29 proteasome adaptor and scaffold)
- EIF1AX (eukaryotic translation initiation factor 1A X-linked)
- ELF4 (E74 like ETS transcription factor 4)
- EPCAM (epithelial cell adhesion molecule)
- ERBB3 (erb-b2 receptor tyrosine kinase 3)
- ESRP2 (epithelial splicing regulatory protein 2)
- F2RL1 (F2R like trypsin receptor 1)
- FA2H (fatty acid 2-hydroxylase)
- FABP4 (fatty acid binding protein 4)
- FABP5 (fatty acid binding protein 5)
- FERMT1 (FERM domain containing kindlin 1)
- FHL2 (four and a half LIM domains 2)
- FOSL1 (FOS like 1, AP-1 transcription factor subunit)
- GALNT7 (polypeptide N-acetylgalactosaminyltransferase 7)
- GART (phosphoribosylglycinamide formyltransferase, phosphoribosylglycinamide synthetase, phosphoribosylaminoimidazole synthetase)
- GEMIN4 (gem nuclear organelle associated protein 4)
- GNL3 (G protein nucleolar 3)
- GPX2 (glutathione peroxidase 2)
- GRWD1 (glutamate rich WD repeat containing 1)
- HDDC2 (HD domain containing 2)
- HNRNPAB (heterogeneous nuclear ribonucleoprotein A/B)
- HOPX (HOP homeobox)
- HPGD (15-hydroxyprostaglandin dehydrogenase)
- IFI16 (interferon gamma inducible protein 16)
- IFRD2 (interferon related developmental regulator 2)
- IGF1 (insulin like growth factor 1)
- IL1RN (interleukin 1 receptor antagonist)
- INAVA (innate immunity activator)
- IRAK1 (interleukin 1 receptor associated kinase 1)
- ITGB5 (integrin subunit beta 5)
- IVL (involucrin)
- KLF5 (KLF transcription factor 5)
- KLK10 (kallikrein related peptidase 10)
- KLK11 (kallikrein related peptidase 11)
- KRT13 (keratin 13)
- LAD1 (ladinin 1)
- LAMC1 (laminin subunit gamma 1)
- LGALS3BP (galectin 3 binding protein)
- LPAR1 (lysophosphatidic acid receptor 1)
- LPL (lipoprotein lipase)
- LTF (lactotransferrin)
- LY6D (lymphocyte antigen 6 family member D)
- MAFF (MAF bZIP transcription factor F)
- MAL (mal, T cell differentiation protein (MAL blood group))
- MANSC1 (MANSC domain containing 1)
- MAP3K5 (mitogen-activated protein kinase kinase kinase 5)
- MAPK13 (mitogen-activated protein kinase 13)
- MECOM (MDS1 and EVI1 complex locus)
- METTL1 (methyltransferase 1, tRNA methylguanosine)
- MRPL3 (mitochondrial ribosomal protein L3)
- MRPS30 (mitochondrial ribosomal protein S30)
- MYC (MYC proto-oncogene, bHLH transcription factor)
- NIBAN1 (niban apoptosis regulator 1)
- NME1 (NME/NM23 nucleoside diphosphate kinase 1)
- NMI (N-myc and STAT interactor)
- NOP16 (NOP16 nucleolar protein)
- NPEPL1 (aminopeptidase like 1)
- NSMAF (neutral sphingomyelinase activation associated factor)
- NUP62 (nucleoporin 62)
- P4HTM (prolyl 4-hydroxylase, transmembrane)
- PLBD1 (phospholipase B domain containing 1)
- PLK1 (polo like kinase 1)
- PPARG (peroxisome proliferator activated receptor gamma)
- PPIF (peptidylprolyl isomerase F)
- PTGS1 (prostaglandin-endoperoxide synthase 1)
- PTPRZ1 (protein tyrosine phosphatase receptor type Z1)
- QDPR (quinoid dihydropteridine reductase)
- RCN1 (reticulocalbin 1)
- RFC3 (replication factor C subunit 3)
- RGCC (regulator of cell cycle)
- RPL10 (ribosomal protein L10)
- RRM2 (ribonucleotide reductase regulatory subunit M2)
- S100A7 (S100 calcium binding protein A7)
- SKP2 (S-phase kinase associated protein 2)
- SLC27A2 (solute carrier family 27 member 2)
- SLC2A1 (solute carrier family 2 member 1)
- SLC35F2 (solute carrier family 35 member F2)
- SLC5A6 (solute carrier family 5 member 6)
- SLC7A1 (solute carrier family 7 member 1)
- SMAD3 (SMAD family member 3)
- SMAGP (small cell adhesion glycoprotein)
- SPATS2L (spermatogenesis associated serine rich 2 like)
- SPINK1 (serine peptidase inhibitor Kazal type 1)
- SPINK5 (serine peptidase inhibitor Kazal type 5)
- SPRY2 (sprouty RTK signaling antagonist 2)
- SRM (spermidine synthase)
- SRSF7 (serine and arginine rich splicing factor 7)
- ST7 (suppression of tumorigenicity 7)
- TACSTD2 (tumor associated calcium signal transducer 2)
- TAGLN2 (transgelin 2)
- TFF1 (trefoil factor 1)
- TJP2 (tight junction protein 2)
- TLCD3A (TLC domain containing 3A)
- TM4SF1 (transmembrane 4 L six family member 1)
- TMPRSS4 (transmembrane serine protease 4)
- TRIP13 (thyroid hormone receptor interactor 13)
- TSPAN8 (tetraspanin 8)
- TTLL12 (tubulin tyrosine ligase like 12)
- TYMS (thymidylate synthetase)
- UCK2 (uridine-cytidine kinase 2)
- UFC1 (ubiquitin-fold modifier conjugating enzyme 1)
- XBP1 (X-box binding protein 1)
- XPO7 (exportin 7)
- YBX3 (Y-box binding protein 3)
- ZFP36L2 (ZFP36 like 2 zinc finger CCCH-type)
